A549_SGI-1776 free base_10µM_24h
Homo sapiens, Harmonizome dataset Sci-Plex Drug Perturbation Signatures

SGI-1776 free base 10µM perturbation in A549 cell line at 24h timepoint (Sci-Plex)

Set type: drug perturbation
Association: gene-drug perturbation associations by differential expression of gene following drug perturbation
Measurement: gene expression by RNA-seq

Increased expression (500):
SCD, MUSK, CA12, SQSTM1, HMGCS1, FTL, CLU, FADS2, RPLP1, THSD4, TXNRD1, CTSD, ABCC1, ACACA, FDPS, ELOVL6, UBL4A, RPL15, SQLE, DHCR7, RPL13A, LDLR, AKR1C1, ALDH1A1, ABTB3,
AHNAK2, HSD17B12, GCLM, NQO1, IMMP2L, FASN, CXXC1, FDFT1, SYNE2, CYB5B, RPS19, PABPC1, PCDHB16, FTH1, SLC7A11, ACSS2, EPHX1, KRT8, RAB10, SLC2A6, SLC38A1, AKR1B10, SFTPA2, FHIT, TMEM156,
MAML3, ABHD3, ALCAM, MPG, LPIN1, TXN2, RPLP0, PTPRJ, CEACAM6, GPCPD1, PHGDH, PKM, CALD1, TFPI, S100A6, CTSL, PRXL2A, NAMPT, RPL37A, GOLGA4, ITGB5, RHOQ, TRIB3, GULP1, SMG6,
PIK3C2A, CDC42BPA, SHTN1, FMNL2, IDI1, AKR1C2, IER5L, HIF1A, RTN4RL2, RDH10, RPS20, RPL23, PCYOX1, ITM2B, DPYSL2, ARFGEF2, DHRS3, NRIP1, TNS3, INSIG1, MAP1B, LAMP2, MLEC, PDIA6, DBI,
LDHB, LOC112694756, RPS14, MMAB, RFX7, RPL7A, GLIS3, HSD17B14, WNT7B, ALDH3A2, SNX8, ENAH, RAB3B, ABHD12, GPX2, RPL10A, BLTP2, SHLD2, LMBR1, SOAT2, HECTD4, VPS13C, RPL28, MSMO1, MLF2,
CEP89, PHB1, GATAD2B, PCDH9, MVD, SPTBN1, OSGIN2, EEF2, MON2, ACSL4, ZFHX3, TGIF1, NPC2, RPS16, SLC6A6, KRT19, AKR1A1, SH3D19, RPS6, IRF2BP2, ACBD3, CHORDC1, ARL15, NCOA2, SLC12A2,
DHCR24, TMEM97, ANKMY1, EGLN1, ASAP1, HMGCR, HERC4, GALNT15, ECH1, SLC20A1, MGAT5, PPM1H, SERF2, MAGT1, TPR, TRPM7, AP1M2, FRMD5, LARP1, DSCAML1, SPAG9, RAI14, SUMF1, LNPEP, PDZD8,
RPL18, PRDX1, MYOF, M6PR, RAPH1, SCARB1, ARID1B, TNFRSF1A, TLE1, RTN3, STT3B, RACK1, CCDC57, GPAA1, RPS9, HEATR5A, MEGF9, METTL15, CYP20A1, EEF1A1, TMBIM6, NIN, AMIGO2, HLA-E, LITAF,
BAG1, GOLPH3L, HLTF, PSMA7, IGF2R, RIPK2, RSPO3, BOD1L1, ZC3HAV1, ASAH1, CDC42EP4, RPL38, EIF2AK1, RPS2, MTA3, PRKAR2A, CKAP4, IDH1, EXOC6B, RPL31, MTDH, CLDN2, ACD, PPP1CB, ITPR2,
THSD7A, TOB1, GIPC1, NUCB2, KMT2D, SLC17A5, MINDY2, TBC1D16, MAST2, RPS18, EXT2, PUM1, XRN2, KIAA1549, CTSA, UTRN, SCAMP3, AKR1C3, TM4SF20, DENND1B, STAG2, RBFOX3, KLF7, RPS11, WDR45,
ITSN2, RNASE3, SMG1, ADAR, HSP90AA1, KRT18, SLC38A9, OSBPL1A, ERBIN, PKD1L2, GNPTAB, CHKA, AFF4, RPS29, RPL37, WDFY1, ERN1, CAMSAP2, LIMS1, SKAP2, PLD3, CLCN7, STK24, NIBAN2, RPS8,
ATRN, DEK, CHD6, GRINA, DOCK10, RNF103-CHMP3, RGS17, UGDH, CDR2, CUTA, QKI, CST3, FGD4, RFWD3, GOLM1, MYH14, LRP10, MANBA, ANKRD11, ANKS1B, CANX, TACC2, QSER1, MRPL13, PTPRM,
RPL26, CHMP2A, STX6, B3GALNT2, RPL27, ZBTB38, FLVCR1, RDH11, SETD5, MATN2, PALB2, SETD2, PAPSS2, DIAPH2, ANXA4, SHKBP1, RPS24, EFR3A, DNAJC10, CBR1, RNF130, RPL30, TAX1BP1, STX5, TKT,
ARHGAP10, EGFL7, ABLIM1, ZFP64, SMC3, CHCHD2, NFE2L1, RPS21, OSBPL9, ARSL, SWAP70, UBAP1, MPZL1, ALDH3B1, RMND5A, CD63, VRK2, PAPPA, NARS1, NIPSNAP1, MTUS1, SPIDR, MAML2, TRIP4, ODR4,
PHAX, YIF1B, ELOVL5, PIK3C3, RB1CC1, PNPLA3, NHERF2, CDC42BPB, CERS6, GTF2H3, DNM2, DARS1, RESF1, PHC3, RBM15, ZFAND5, TMEM135, COX6A1, APLP2, MPV17, GNPDA1, MAP3K8, MTCL2, GSTP1, PAFAH1B2,
SLC22A23, PES1, CORO1B, GNAL, UBN2, FLOT2, GOLIM4, EPB41, PLAAT3, TEAD2, MGST1, KTN1, LRPPRC, FAM227A, CAMK2N1, STAT3, HNRNPLL, H2AZ2, PRRC1, HELZ, SLC22A3, ANP32B, CLTC, CCT2, MFSD11,
ARHGAP32, GSE1, MRPL12, RBM47, ARHGAP5, SEC62, SUMO2, PIGF, RYK, RPL19, PERP, RAP1GAP, NDRG1, COPA, CXXC5, BTAF1, PHF12, NUAK2, CHPT1, NAGLU, HOXB3, DOCK1, RPL39, CYP1B1, RPL3,
ATRX, MAP2K5, SPDEF, DNHD1, MACO1, TRIO, RNF145, SCGB1D1, TFDP2, ZDHHC12, WDR12, FMN1, BZW2, DEGS1, FNBP4, CALCOCO2, SMURF1, RAI1, JUP, TJP3, GTF2I, DCTN6, MICU1, COL4A5, NUFIP2,
TRIM44, KANSL1, MAP7, PTPN3, ACTR2, MGA, DENR, YWHAB, RPL4, STRBP, RABL6, CCNI, SERBP1, ATP11B, FBXL20, PLCB1, PDXK, NFKBIZ, NUBP2, MAP2K2, TRAPPC6A, NF2, EXOC5, ARFGEF3, PEX14,
ALG3, MAPRE2, ARL6IP5, BTG1, NDUFAF2, ACTR1A, SLC25A33, PCSK9, ZSWIM6, MRPS34, PCNX4, EPHA2, NR2C2, LRRC58, NDUFAF3, TSPO, LAMTOR1, CPLANE1, PRAG1, INF2, ARMH1, SRPX2, EGLN2, DHX9, TMEM106B

Decreased expression (500):
PDE4D, ABCC3, GAPDH, MKI67, NCOA3, PDE10A, CUX1, CNTN1, ARHGAP26, SIPA1L3, CTBP2, CMIP, KRT81, CSGALNACT1, VMP1, FLNA, ASPH, CYP24A1, MUC5B, ARIH1, GRAMD1A, AK1, ZFR, PDE8A, TBC1D8,
SHANK2, PRKDC, SRGAP1, BCAS3, SLC7A5, TMOD3, TANC2, PLD5, HDAC8, PARD3, SPATS2, TCF7L2, NEDD4, BCL2L1, BSG, TPI1, BICC1, AOPEP, DENND5B, WWC1, MYO1E, NFIA, SSH2, HM13, GPC6,
DOCK5, LIMCH1, GCNT2, POTEF, ZFAND3, TPX2, ALDH3A1, DCBLD2, PAFAH1B1, PDE4B, THRB, SEPTIN9, CENPF, INVS, MCU, USP3, MAPK8, KIF1B, FGA, PACS1, BRCA1, PDE3A, CD44, IGF1R, B4GALT1,
PON2, FOXP1, PPIB, TOP2A, LCLAT1, PRKCA, PRKCE, FNDC3B, ZCCHC7, DGKD, MPHOSPH9, SERPINE1, ST6GAL2, XIAP, FGD6, TUBB, UBE2D2, WWP1, BBX, SMAD3, TBL1X, NIPBL, MACROD2, ABCC4, DST,
PPP2R5E, RHPN2, WWOX, MPRIP, SRSF4, AKAP13, BRAF, SENP6, DHDDS, HECTD1, ASCC3, FN1, NUCKS1, RPTOR, LASP1, GMDS, HNRNPU, EVA1C, CKAP5, LMNA, METTL16, GPRC5A, MORC4, EHBP1, MBD5,
NUP160, RAP1GAP2, ATP2A2, GALNT10, PCED1B, PSD3, NPAS2, DENND1A, NOP58, PLA2G4A, GPRIN3, B4GALT5, RGS3, ICE2, LRRFIP2, RBM39, IGSF1, RBMX, SPG7, ELL2, ACTG1, PATJ, KDM6A, DENND4A, PTPRF,
UACA, PLEKHA7, ATXN1, PMEPA1, CLIP2, ESYT2, RAB1A, GLG1, MRTFA, PPP1R12B, TFCP2, HIP1, R3HDM1, SNX14, GDNF, PLPP1, CHD9, TM4SF4, ASPM, DLG5, ARRB1, KIF14, SDC1, PTPN12, LMTK2,
CLMN, PLS3, SKIL, SLC25A2, RNF149, MYO9A, TATDN1, CSE1L, DNAJC1, RRBP1, VCAN, SEMA3C, TAF15, NR4A1, KHDC4, PUS7, POC1B, SNAP25, UBE2E1, USP53, USP34, IGF2BP3, NFX1, NR1D2, BASP1,
PDLIM5, SVIL, FGB, AVPI1, TUBA1B, TUBB4B, SMC4, GTF2IRD1, ZNF367, CNKSR2, RAP1B, CAMKMT, ITCH, PHLPP1, ANXA1, AGO2, USP32, AHI1, IQGAP2, NEMF, ARHGAP11B, KMT5B, DROSHA, IWS1, TRAPPC9,
CDK5RAP2, PLEKHH2, MARK3, JMJD1C, XPO1, PPP1R9A, CHD4, HSPG2, CREB3L2, NEBL, CAPZB, GGNBP2, PTCD3, PPP1R21, DIS3L2, BAZ2B, RCOR1, PCNX2, MAP2K4, PHACTR4, PTGES2, TCF25, FEZ2, SLC30A5, PTPN4,
MYO5C, ANKRD27, EZR, RNGTT, KNTC1, BIRC6, DIAPH1, C5, PLEC, PLCB4, ARID1A, SPC25, HOOK3, PRIM2, ITFG1, MCPH1, NTRK3, CCDC14, WAC, FARP1, WDR43, PAWR, ATP6V0A1, NUP107, PPP3CA,
ZMPSTE24, LDHA, FOSL1, THOC2, SGMS1, SESTD1, CSTPP1, PRPF8, ARHGAP35, OGA, GART, NHSL1, CTPS2, SNRPB, NUP155, GEN1, XRCC4, MARCHF6, RNF115, REV3L, H4C3, ANKRD28, MELK, SUPT16H, RREB1,
MAP3K14, ARL4C, KPNA6, BAZ1B, TNRC18, NSMCE2, SON, SUCLG2, ELF2, ITGA3, COL5A2, FAF2, PCCA, CDK19, ARHGAP12, TASOR2, EIF5AL1, SP3, NUP98, MAGED1, PHF21A, INTS6, CD151, SUPT6H, LTBP1,
ANO6, AATF, ANK3, CLASP1, FAM222B, ANAPC5, TASOR, EXT1, CTNND1, XPR1, PHKB, PDXDC1, MED13L, PSMD1, YARS1, HIBADH, ANLN, NCAPD2, CPLX2, CENPK, PSMC4, HSPD1, SLC25A43, VPS72, KRIT1,
ATAD2, FAM13A, WDR44, LRRC28, TBC1D5, AAK1, TENT2, DIPK1A, ANXA2, PTER, ID1, VCP, RPRD2, VCL, KIF11, THADA, PTPRG, PDS5A, TOPBP1, IARS1, SRRM1, CDKAL1, INTS7, ANKRD44, FRMD3,
SPACA6, HSDL2, FBXO11, PROS1, TANK, CENPE, RAB11FIP3, WDHD1, GTSE1, KANK1, NOL10, TPST1, IRS1, DCAF10, PKP4, CPNE1, CTNNA1, DPM1, EEF2K, TUT4, BMPR2, NCOR1, PIBF1, CCAR1, ZDHHC17,
SATB2, UBE3C, RIC8B, SLC41A2, IREB2, CCM2, ELMO1, SCMH1, HP1BP3, CAND1, MPP3, QRICH1, TGFBR2, SRP72, PM20D1, UBE2E2, UBE2G1, KIF18B, ULK4, GARNL3, FBXW7, RAB6A, ZNF207, NECTIN2, CUEDC1,
DYNLRB1, LGR4, MICAL2, ROCK1, IQGAP1, FZR1, YWHAQ, HIBCH, CRIM1, TTC7A, ZEB1, DIAPH3, UBE2K, SYNJ2, WDR20, KIF18A, FARP2, ZC3H13, EVL, DLGAP5, WDR62, CCDC12, CEP83, ORC3, TRA2A,
ST3GAL5, BDP1, SCN9A, PNPT1, ETV6, DDX17, DAPK1, DNAJC5, IGF2BP1, DMXL1, GPATCH8, CNTNAP3B, SETX, NEB, UPF2, IQCB1, ST3GAL3, DCAKD, KATNAL1, TMPO, STIL, LPCAT3, RUVBL2, RBM6, GABRB3,
GIGYF2, IGSF11, SERPINB6, SGO2, NUP88, AQR, KHSRP, ECE1, TAF3, POLR3A, MAVS, RPL7L1, CCNF, NRG1, ARFGEF1, ZZZ3, TFPI2, CARMIL1, BRCA2, TPD52, ZZEF1, KLF3, RABEPK, PBX1, EFNA5
